Organism: Mus musculus
Source: Enrichr library Gene Perturbations from GEO
Set type: genes differentially expressed after knockdown, knockout, mutation or overexpression of the named gene
Resource: http://www.ncbi.nlm.nih.gov/geo/

Up-regulated or higher (267):
Prkd1 Or6c210 Hagh Zfp983 Il24 Cyb5r2 C1s1 Jam2 Nfatc1 Frem1 Trib3 Snord38a Ralyl Serinc4 Psmb8 Etv5 Rapgef5 Pfdn5 Snora69 Rad51 Tuba3b Timm10 Tlcd4 Mir703 Fzd6
Lcn2 Mcpt2 Speer3 Potefam3a Armcx2 Gabrp Nop14 Cds1 St8sia6 Cntnap2 Jph1 Gpr141 Lilrb4b Ifi27 Iah1 Sox9 Cimap1c Gm5458 Cbr3 Stc1 Tspan7 Pthlh Zbp1 Aldh1a7 Slc26a9
Dhrs7 Tshr Sel1l3 4933416I08Rik Irf7 Chchd7 Rsad2 Zfp850 Aqp1 Prb1c Dmkn BC021614 Tcp11l2 Pla2g7 Adamts6 Cmah Spp1 Rnf130 Trim30a Irgm1 Bex1 Ifit1 Ifitm3 Ifitm1 Chchd10
Spry4 Npc1 C87977 Tek Oas1b Eif4e3 Tsc22d3 Enpp2 Galntl5 Apol7c Tgtp1 Lipf Scgb3a1 Fabp2 Mr1 Gadd45a Snora34 Dcn Nrp1 Napsa Pde7b Or5w20 Rnu12 Mrps6 Fmnl2
Fgf2 Oas1a Krtdap Phlda2 Gm7609 Dsg1b Dock4 Oasl2 Abcg2 Adgrd1 Tbc1d4 Dnajc15 Stom Tmem176a Ncam1 Slc6a13 Atp1b2 Themis Cox6a2 Xlr4c Or1e31 H2-T22 Vaultrc5 Defa25 Wfdc6a
Mcpt8 Penk Cavin2 B4galnt2 Tdrkh Rps17 Ifi27l2a Timp1 Cyria Saa3 Mcpt1 Atf5 Snord55 Pramel25 Pramel48 Rtp4 Tex24 Vmn2r86 Kcne3 Vmn1r158 Kcnh1 Fabp4 Ppbp Vmn2r129 Adamts3
Plekhg1 Bpifb5 Snord15a Cyp2b10 Rnu1b6 Kif2c Lgr5 F5 Piwil4 Prr15 Tcim Rrp15 Vmn1r179 Arnt2 Ank2 Chchd1 D630045J12Rik Csf1 Snord115 Lgals1 Cd36 Rnf217 Vmn2r85 Dhrs3 Edaradd
Gm3636 Hunk Cstdc2 Irgm2 Slc9a2 Nod1 Hgf Fam185a Snora20 Ngrn Hpgds Gm10670 Kat8 Snora33 Rsl24d1 C6 Mir18 Slc24a4 Timcc Vmn1r-ps79 Mtfr2 Ifi44 Or1aa2 Gm3020 Gm14819
Kcnn4 Add3 Tmem100 Cth Ghr Moxd2 Speer8-ps1 Zc3h8 Snord116 Nupr1 Plac9 Cd80 Dhrs9 C130021I20Rik Irf9 Popdc2 Dgkh Ros1 Bche Ppp1r2-ps3 Atp6v1c2 Pde5a Hddc2 Gm8159 Gkn2
Gatm Acp3 Ptn Nuf2 Xaf1 Ifna2 Rmc1 Zfas1 Stard3nl Rdm1 Cphx1 Tmem176b Stc2 Ppil6 Snora65 Actr3b Pcdh18 Or2y1g Nkain1 Gbp2 Snord42b Hectd2 Chchd2l2 Fam171b Naaladl2
Snord15b Kbtbd8 B3galt5 Gm11149 Aldh1l1 Snord8 Meis2 Sulf2 Hsph1 Slc5a3 Chst1 Efhd1 Nppb Fat2 Rnf182 Ttc39c Snord3a

Down-regulated or lower (333):
Ldlr, Fam53b, Pir, Lce6a, Gstm2, AA986860, Tm4sf1, Ccne1, Cd79a, Gm5859, Xlr, Mtfr1l, Sh3tc1, Defa20, Sort1, Gm14632, Rnf157, Acot6, Il18r1, Or10al3, Acbd5, Rasl11b, Psca, Sdr42e1, Inka2,
Acsl1, H1f2, Scnn1a, Slc8a2, Cltb, BC080695, Rasgef1a, Pfkl, Cideb, Sgpp2, P4ha3, Fgfbp1, B3gnt5, Cdkn1a, Bnip3, Lrp2bp, Sdf2l1, Vcam1, Thbs1, Ppy, Cckar, Airn, Tspan2, Kctd14, Fgf18,
Kcnk2, Ggact, Tns3, Cpm, Lrp1, Tgfb2, Vcl, Arhgdib, Mir568, Sec14l3, Osbpl5, Ppp2r2b, Pof1b, Naip2, Ccn2, Trp53inp2, Sh3rf2, Ces1g, Ephx1, Pik3r1, Frk, Ndnf, Phf11a, Hes6, Mab21l4,
Kalrn, Nagpa, Slc2a1, Scel, Maoa, Dglucy, Ypel2, Myh6, Sqor, Ankrd22, Atp8b1, Klhl38, Pcyt1a, Fgb, Rnf39, Stra6, Arhgap32, Agmo, Maob, Bex4, Sprr1a, Pde4d, Hecw1, Slc44a2, Trappc2,
Zfp975, Mid2, Mamdc2, Krtap10-4, Gbe1, Hipk2, Ank, Exph5, Ssbp2, Cavin4, Ehf, Btg2, Marcks, Sprr1b, Ppih, Cachd1, Slc44a4, Serpinb9, Or2y7, Tex26, Nipal2, Upk1b, 3830403N18Rik, F2r, Ehd2,
Mir7-1, Ap1s3, Ccn1, Sh3kbp1, Efna5, Sprr2a2, Stpg1, Tox3, Magi3, Lrrc26, Nsdhl, Slc15a2, Rassf2, Ankrd42, Nrbp2, Mpeg1, Or5m11b, Slc39a10, Ly6c1, H19, Or5b109, Aldoc, 1810010H24Rik, Klhdc8a, Lrrc52,
Zc4h2, Serpinb6b, S100a1, Tbrg3, Ifna12, Notch1, Gramd2a, Slc39a4, Masp1, Kng2, Paqr7, Kirrel3, BC030870, Kctd10, Slc6a14, Gpr165, Syt8, Porcn, Zfp608, Gm3604, Ptgs2, Fabp5, Hmgcs1, Sema3c, GMCL1L,
Cdh2, Sftpd, Sprr2a1, Stard4, Prkar2b, Rarb, Aqp11, Adgrg6, Or1j10, Tceal8, Smim38, Or52e3, Slc17a6, Cd55, Nrep, Gm20809, Slc12a7, Klf12, Coro6, Synm, Ntn5, Dusp1, Or11g27, Arhgef17, Serpinb11,
Ghrl, Pdk1, Pinlyp, Dyrk1b, Hspb2, Mcam, Phxr4, Akr1c14, Npnt, Samd9l, Trpm6, Atg7, Cldn4, Gfra1, Dapk2, Tnip3, Aldoart1, Ager, Scnn1g, Lrrcc1, Egfl6, Nav2, Atp10b, Pxdc1, Ahnak2,
Ids, Pxdn, Tlr3, Tmlhe, Flna, Zfp365, Eif4g3, Csrp2, Enpep, Nt5e, Cyp2s1, Mpp2, Olfml2b, Abca4, Rtl3, Kcns1, Tnfaip3, Mylk, Pdgfc, Arxes2, Dock11, D830030K20Rik, Zfp934, Cldn8, Dpysl2,
Vmn2r42, Flnb, Slc46a3, Lpar1, Abcc5, Zfp1008, Slc40a1, Zfp458, R3hdml, Epha4, Hsd3b5, Myh7, Rassf9, Fat4, Igsf9, Flrt2, Rnf150, Cyyr1, Enc1, Slc8a1, Nckap5, Macc1, H3c15, Atxn1, Gpx8,
Nexn, Large1, Lrrk1, Scgb1a1, Egln3, Cda, Pik3r3, Cpe, Grb14, Ly6g6c, Ttc12, Sprr2b, Sema3a, Guca2a, Ctxn1, Cald1, Palld, Smad9, Fhit, Thrb, Morc1, Elovl6, Cyp4b1, Armc3, Il1r1,
H2bc4, Sema6d, Krt80, Gm20854, Cln6, Serpinb8, Cytip, Plce1, Cyp4f39, Slco4c1, Hapln1, Ankrd37, Tns2, Mme, Itgb6, Slc38a6, Gsta5, BC031361, Abhd18, Mertk, Bpifa3, Slc2a10, Rtn4rl1, Dapl1, Zbtb20,
G6B, Trex2, Clic5, Acss2, Xist, Elfn1, AU021092, Kcnu1

Gene set: Grhl2 KD mouse GSE40729 sample 2534
Study: GSE40729
